Organism: Homo sapiens
Source: Enrichr library Sciplex Drug Perturbation Signatures 2025
Set type: genes differentially expressed after treatment with a drug or compound
Resource: https://jaspar.elixir.no/

Up-regulated or higher (500):
ABCC1, ABHD18, ABL1, ABTB3, ACER3, ACIN1, ACLY, ACSL3, ADGRG6, ADNP, AFAP1, AGR2, AHCYL2, AK1, AKAP9, AKR1B10, AKR1C2, AKR1C3, ALCAM, ALDH3A1, ALDH3A2, ALG12, ANKRD11, ANO10, ANXA1,
ANXA2, ANXA4, AP1G1, AREG, ARHGAP32, ARL16, ASAH1, ASH1L, ASTN2, ASXL1, ATAD2, ATAD5, ATP1B1, ATP1B3, ATP5F1B, ATP5F1E, ATP6V1A, ATP8B1, ATXN2, AVL9, BAG2, BCAR3, BRCA1, BRD2, BRI3BP,
BSG, C1QBP, CACUL1, CALR, CALU, CANX, CAPRIN1, CARMIL1, CASTOR2, CAVIN1, CCDC138, CCDC88A, CCT2, CCT7, CD2AP, CD63, CDC25C, CDC42, CDC42SE2, CDK5RAP2, CEACAM6, CELF1, CELSR1, CEMIP2, CENPE,
CENPK, CENPP, CEP170, CEP192, CERS6, CFAP44, CGGBP1, CHAF1A, CHD4, CHORDC1, CHUK, CIRSR, CLASP1, CLIP1, CLOCK, CLPTM1, CLPX, CLSTN1, CLU, CLUH, CNOT10, CNOT6, COMMD2, COQ8B, CORO1C,
CORO2A, COTL1, COX6B1, COX8A, CREBBP, CRTAP, CSE1L, CSNK2A2, CST3, CTSB, CUEDC1, CUL1, CYP2S1, DAG1, DCBLD2, DDX46, DENND5A, DENND6A, DHTKD1, DHX15, DIAPH1, DLG1, DLG5, DLGAP3, DLGAP4,
DNAJA1, DNM2, DNM3, DSPP, DSTN, DTL, DYNC1H1, ECPAS, EEA1, EEF1D, EFNA5, EFTUD2, EIF4B, EIF4G3, EIPR1, ELP3, ENO1, ENOX2, EPB41L2, EPHB4, EPHX1, EPS15L1, EVI5, EZH1, FADS2,
FBH1, FBXO28, FGD6, FIGN, FKTN, FLNA, FNBP1L, FRYL, FTH1, FTL, FUS, G3BP1, G3BP2, GABRB3, GALNT1, GAPDH, GCLC, GCLM, GINM1, GLIS3, GNAQ, GOLIM4, GPAT3, GPATCH8, GPR135,
GPR137, GPS2, GPSM2, GRB14, GRB2, GSE1, GTF3C1, GYS1, H1-10, H2AZ1, H4C3, HCFC1, HDLBP, HMGB1, HMMR, HNRNPH1, HNRNPUL1, HOMER2, HSP90AA1, HSP90AB1, HSP90B1, HSPA4, HSPBP1, HSPD1, IGFBP4,
IMPDH1, INTS7, IQGAP1, IRS2, ITGA6, ITGB1, ITSN2, KATNBL1, KCMF1, KCTD3, KDELR1, KDM2A, KIF11, KIF13A, KIF14, KIF20B, KIF5B, KIFC3, KPNA1, KPNA2, KPNB1, KRT19, KRT8, LAMP2, LARP4B,
LCOR, LDHD, LGR4, LITAF, LMF2, LMNA, LOC112694756, LRIG1, LRRFIP1, LSG1, LY6E, LYPLA1, MAN2C1, MAPK14, MAU2, MAVS, MEGF9, MEIS2, METTL8, MFSD12, MIS18BP1, MKI67, MLEC, MLLT3, MMS22L,
MNAT1, MRPL43, MTHFD1, MTMR1, MUSK, MYO1E, MYOF, MZT2B, NCAPD2, NCAPG2, NCEH1, NEIL3, NEO1, NOL10, NPAS2, NPEPPS, NPM1, NQO1, NR6A1, NRCAM, NRP1, NSRP1, NT5C2, NUCB2, NUCKS1,
NUFIP2, NUMA1, NUP205, NUSAP1, OGDH, OGG1, OSBPL11, OSGIN2, OTUD4, OXSR1, P4HB, PABPC1, PACS1, PAFAH1B1, PAIP2, PANK2, PARP1, PCNX4, PDE4B, PDIA3, PDIA6, PDLIM1, PDZD8, PGRMC2, PHB1,
PHF20, PHF3, PICALM, PIK3C2A, PIR, PITPNA, PKM, PLP2, POLE2, POLR1A, POLR2A, POLR2L, PPFIA1, PPIB, PPIG, PPP3CA, PPP4R3B, PPP6R3, PRC1, PRDX5, PRKD2, PRKDC, PRMT1, PRRC2B, PRRC2C,
PSD3, PSMD1, PSMD14, PSMD8, PSMF1, PTBP1, PTGES2, PTGES3, PTK2B, PTMA, PUS7, RAB7A, RABEP1, RABGAP1L, RACGAP1, RAD18, RAP1B, RARS1, RBBP7, RBM15, RELCH, RIOK3, RNASE3, RNF130, ROCK1,
RPL19, RPL27, RPL35A, RPL37A, RPL4, RPL7, RPL8, RPLP0, RPLP1, RPLP2, RPRD2, RPS15, RPS2, RPS27A, RPS4X, RPS5, RPS7, RPTOR, RRP12, RSBN1L, RSPO3, RSRC1, RSRC2, RTN3, RTN4,
S100A10, SAFB, SCAF8, SCAMP3, SCD, SEC61A1, SEC62, SELENOI, SET, SETD2, SF3B1, SGO2, SH3PXD2A, SHKBP1, SIPA1L3, SKAP2, SLC12A2, SLC16A1, SLC31A1, SLC35B4, SLC38A10, SLC3A2, SLC52A2, SLC67A1, SLC7A5,
SMARCC1, SMARCC2, SMC4, SMG1, SMG9, SMIM14, SMIM44, SMYD3, SNRPA, SNX6, SPAG9, SPTBN1, SQLE, SQSTM1, SRC, SRPK2, SRRM2, SSH1, ST3GAL4, STIL, STT3B, SUPT16H, SYNE2, TAF15, TAF1B,
TBC1D5, TBL1X, TCF20, THADA, THSD7A, TK1, TLN1, TMBIM6, TMEM120B, TMEM123, TMEM184C, TMEM230, TMEM245, TMPO, TNFAIP8, TNFRSF10B, TNFRSF1A, TOP2A, TP53, TPI1, TPR, TPX2, TRIM11, TRIP11, TRPM7,
TSEN2, TSKU, TUBA1B, TUBB4B, TUFM, TULP3, TXN2, UBA2, UBE2D3, UBE2G1, UBE2R2, UBL4A, UBTF, UCHL1, UGCG, UGDH, UGGT1, UIMC1, UQCC1, USP37, USP9X, VDAC2, VEZT, VPS72, VRK2,
VSIG10, VTI1A, WIPF2, WWOX, XPO4, XPO7, XRCC6, YEATS2, YLPM1, YWHAE, YY1AP1, ZC3H14, ZFAND3, ZFHX3, ZFP36L1, ZFP64, ZFR, ZNF106, ZNF281, ZNF292, ZNF407, ZNF48, ZNF562, ZNF609, ZNHIT1

Down-regulated or lower (500):
ABCC3, ABCD3, ABL2, ACSL4, ADAM10, ADD3, ADGRE5, AGAP1, AGO2, AGO3, AHI1, AHNAK2, AKAP12, AKT3, ALDH1A1, ANAPC11, ANAPC5, ANKRD27, ANKRD44, ANKS1A, AP2A1, AP2A2, AP3D1, APBB2, APP,
APPL2, AQR, ARFGEF2, ARFIP1, ARHGAP26, ARHGAP5, ARHGEF12, ARHGEF28, ARID2, ARL15, ARPP19, ASAP1, ASPH, ATE1, ATF7IP2, ATP10A, ATP11C, AUTS2, B4GALT1, BABAM2, BCAS3, BCL2L1, BDP1, BMPR1B, BRD3,
CA12, CACNA2D1, CAMK1D, CAMKMT, CAPNS1, CBFA2T2, CCDC12, CCT4, CD109, CDC42BPA, CDK12, CEP112, CHID1, CLCN7, CLIP2, CMTM4, CNTN1, CNTNAP3, CNTNAP3B, COL4A5, COPA, CP, CPLX2, CPNE4, CPT1A,
CRADD, CRK, CRTC3, CSGALNACT1, CSTPP1, CTNND1, CTPS1, CTSD, CTTN, CUL4A, CUX1, CYB5B, CYP24A1, CYTH3, DCAF10, DENND11, DENND1A, DENND4A, DENND5B, DGKD, DGKG, DGKH, DGUOK, DIP2B, DNAAF9,
DNAJC7, DNMT3A, DOCK5, DPY19L3, DSCAM, DSG2, DST, DUSP16, DYM, EDN1, EFR3A, EGLN1, EHBP1, EHMT1, EIF2AK1, EIF2S2, EIF3A, EIF5B, EMC7, ENOSF1, EPB41L1, EPB41L4A, ERC1, ERC2, ERGIC3,
ETV6, EXD3, EXOC6B, EXT1, EZR, FAM107B, FANCC, FBXL2, FCGBP, FCHO2, FGB, FHIT, FKBP10, FLNB, FMNL2, FN1, FNDC3A, FNDC3B, FOCAD, FOXO3, FOXP1, GALK2, GALM, GALNT10, GAREM1,
GARRE1, GATAD2B, GCC2, GFPT1, GGNBP2, GOLGB1, GOLM1, GPC6, GPCPD1, GPRC5A, GPRC5C, GPX2, GRAMD1B, GREB1, GRIN2D, GTF2F1, HDAC8, HDGF, HEATR5A, HECTD4, HERC4, HGSNAT, HIF1A, HILPDA, HIP1,
HIPK2, HKDC1, HMGCS1, HNRNPU, IGF1R, IGF2BP3, IGSF11, IL18, IMMP2L, INSR, INTS6, IP6K1, IQSEC2, IREB2, ITGA3, JMJD1C, JPT1, KANTR, KHDC4, KHSRP, KIF3B, KLF3, KLF5, KMT5B, KRT18,
KRT81, KTN1, KYNU, LAMB1, LARP4, LDLRAD4, LGALS12, LIMCH1, LIPH, LMNB2, LONP1, LPGAT1, LPP, LRBA, LRMDA, LRP10, LRP1B, LRP5, LRRK1, LTBP1, MACF1, MACROD2, MAML3, MAP1B, MAP3K14,
MAP4, MAP4K4, MAP4K5, MAPKAP1, MBNL1, MCPH1, MCTP1, MCU, MED13, MED13L, MED27, MEIS3, METTL16, METTL2B, MGLL, MGST3, MINK1, MISP, MLLT10, MPP3, MPRIP, MRPS27, MSI2, MSL2, MTUS1,
MUC5AC, MUC5B, MYO10, MYO15B, MYO18A, MYO19, MYO1D, N4BP2L2, NAA35, NAP1L4, NBAS, NBEA, NCOA3, NCOR1, NDUFAF6, NEBL, NEDD4, NF1, NFAT5, NFATC2IP, NOCT, NOSTRIN, NOVA1, NR3C1, NRAS,
NRDC, NRG1, NTN4, NTRK3, NUCB1, NUMB, NVL, OLA1, OPHN1, OSBPL10, OSBPL9, PAN3, PAPPA, PAQR5, PARD3, PARD3B, PBX1, PCED1B, PCNX2, PCSK6, PDE10A, PDE3A, PDE4D, PDE8A, PDK4,
PGK1, PGM2L1, PHACTR2, PHKA2, PHKB, PHLPP1, PIGB, PIP5K1A, PITPNM2, PLA2G4A, PLCB1, PLCB4, PLCH1, PLD5, PLEKHA1, PLEKHH2, PLIN4, PLS3, PM20D1, PMEPA1, POGK, POGZ, POTEF, POU2F1, PPARA,
PPFIBP1, PPHLN1, PPP1R12A, PPP2R2C, PRICKLE2, PRKAG2, PRKCA, PRKCE, PRPF8, PRTG, PSME4, PTGR1, PTK2, PTP4A2, PTPN12, PTPRG, PTPRJ, PTPRK, QSER1, R3HDM1, R3HDM2, RAB1A, RAB3GAP2, RAB6A, RACK1,
RAI1, RAI14, RALGAPA2, RANBP17, RAP1GAP2, RB1CC1, RBFOX3, RBM14-RBM4, RBM3, RBM47, RBMX, RBPMS, RERE, REV1, RGS20, RHOF, RHPN2, RILPL1, RLF, RNF19A, RORA, RPH3AL, RPL30, RPS19, RPS21,
RPS9, RUSC2, SCN9A, SEC22C, SEMA3A, SEMA3C, SEPTIN6, SERINC1, SERPINE1, SETBP1, SETD5, SETX, SF3A3, SH3D19, SHANK2, SHLD1, SHTN1, SIK3, SIMC1, SKA2, SLC16A4, SLC22A23, SLC23A1, SLC25A43, SLC2A3,
SLC37A3, SLC39A11, SLC44A1, SLC7A11, SMAD2, SMG6, SMOX, SNAP25, SNX25, SON, SOX4, SP3, SPIDR, SRGAP1, SSR1, ST3GAL5, ST6GAL2, STK38L, STK39, STRN3, SWAP70, SYT1, TANC2, TAOK1, TAOK3,
TBC1D22A, TBC1D2B, TBC1D8, TBX18, TCERG1, TCP11L1, TDG, TDRD3, TENM3, TFPI, TFRC, TGIF1, THOC2, THSD4, TM4SF20, TM4SF4, TMC5, TMCC1, TMEM156, TMEM263, TMEM44, TMEM87A, TMOD3, TMTC2, TMTC4,
TNPO1, TNRC6B, TNS3, TOP6BL, TP63, TPD52L1, TPM1, TPM4, TRAK1, TTC3, TTC8, TXNRD1, UBE2O, UBE3A, UBE3C, UBOX5, UNC13A, UNC45A, UNK, USF2, USP15, UTY, VASP, VCAN, VCL,
VKORC1L1, VMP1, VPS13C, VPS13D, WASL, WDPCP, WDR43, WWP1, XIAP, XPNPEP3, XPO1, XPR1, XYLB, YBX3, ZBTB20, ZCCHC7, ZCCHC8, ZFAND6, ZMYM2, ZNF251, ZNF33A, ZNF346, ZNF638, ZNF704, ZNF875

Gene set: A549 PFI-1 1ΜM 24H
